Gene set: CRCGN014_HEPG2_24H:I20
Species: Homo sapiens
Database: Harmonizome dataset Carcinogenome Chemical Perturbation Carcinogenicity Signatures
Description: isoniazid 40.2 um perturbation at 24 h in HEPG2 (Carcinogenome)
Set type: small molecule perturbation
Association: gene-small molecule perturbation associations by differential expression of gene following small molecule perturbation
Measurement: gene expression by L1000 assay

Increased expression (22):
- HERC6 (HECT and RLD domain containing E3 ubiquitin protein ligase family member 6)
- STIMATE (STIM activating enhancer)
- IKBKE (inhibitor of nuclear factor kappa B kinase subunit epsilon)
- FZD7 (frizzled class receptor 7)
- CHN1 (chimerin 1)
- MAMLD1 (mastermind like domain containing 1)
- UBQLN2 (ubiquilin 2)
- CIAO3 (cytosolic iron-sulfur assembly component 3)
- AMDHD2 (amidohydrolase domain containing 2)
- CHMP6 (charged multivesicular body protein 6)
- RRS1 (regulator of ribosome synthesis 1)
- PLSCR3 (phospholipid scramblase 3)
- CXCL2 (C-X-C motif chemokine ligand 2)
- KIF20A (kinesin family member 20A)
- DYRK3 (dual specificity tyrosine phosphorylation regulated kinase 3)
- SLC35A3 (solute carrier family 35 member A3)
- HOXA10 (homeobox A10)
- LCN2 (lipocalin 2)
- DIPK1A (divergent protein kinase domain 1A)
- IFI44L (interferon induced protein 44 like)
- IFI6 (interferon alpha inducible protein 6)
- SFTPB (surfactant protein B)

Decreased expression (9):
PKIG CDC20 HSD17B11 GNAS LDHD PEG10 CNDP2 RFC2 EGF
